Organism: Homo sapiens
Source: Harmonizome dataset CM4AI KOLF21J CRISPRi Gene Perturbation Atlas
Set type: gene perturbation
Association: gene-gene perturbation associations by differential expression of gene A following perturbation of gene B
Measurement: gene expression by RNA-seq

Increased expression (209):
CSF1R, GIMAP4, PROX2, CXCL1, SPAG8, SPINK9, CMPK2, MRLN, KCNE2, CACNA1S, PTCRA, MMP10, PSKH2, SPMIP10, CDCP2, OXER1, CBY2, SLX1B, MSMP, CERS3, TRIM77, TDRD6, ADH1B, SIRPB1, SLCO1B3,
PCDH8, B3GALT4, SFTPC, UMOD, SPINT3, SIGLEC1, BATF, OR51L1, ASCL1, ICAM2, NEUROD2, APOA5, CD3E, NRSN1, LOC124906892, SNAI2, BTBD16, KIAA1755, RNF133, SPINK14, COPZ2, TMEM89, C8orf74, SMIM9, GPT,
OSGIN1, OR6F1, RSPH4A, ABCC12, HTR3C, GPR85, OR10AG1, RASAL3, CFAP45, ELOVL3, HTRA4, CIMAP1D, SERTM2, CFAP100, CCN5, LBHD2, CCDC9B, ROPN1B, BEND2, TBX5, BHLHA9, VTN, GPR52, IZUMO3, CABP4,
CYP2E1, PGAM4, GLUD2, DCAF4L1, SLC6A4, INHBC, TLR8, OVOL3, UROC1, NXPE4, CCDC13, XPNPEP2, COX4I2, FAM187B, SPMIP7, GOLGA8R, TRIM55, CLEC4D, CDH10, CPA2, SLC6A17, WFDC9, CYP2A6, OR10R2, CTAGE4,
QNG1, RETNLB, UBQLNL, KCNN4, EXTL1, CNTF, EGR2, ASTL, LRRC15, ZNF831, NPY2R, LAMB3, IL25, SERPINB7, LMAN1L, MOS, CTRB1, NTN5, CFI, GSTA1, FCRL1, PDCD1LG2, GFRAL, SULT1E1, SOWAHA,
ADGRF5, TEX38, ATP6V0D2, MBOAT4, DMRTC1, CACNA2D4, PRAP1, CYP2D6, CYBB, SLITRK2, FCN3, C9orf57, ABCA10, CABP7, WFDC10A, TAS2R41, PLSCR2, TMEM130, TTC17, PLA2G4B, ZMYND8, CA3, SCN11A, TMEM91, SERINC1,
CCDC171, DHDDS, NAA30, NTMT2, THRB, ZUP1, PSEN2, KCNK6, RIPK4, PROC, LMNTD2, ENKUR, NIBAN3, C2orf72, KLHL31, PRODH, SLC24A5, RGPD1, TNFRSF8, SLC5A8, TP53BP2, RASEF, KMT2B, SPTBN4, LHFPL1,
KIAA0408, LMNB2, SCML2, PIK3AP1, DND1, MFF, CYP2C19, TRPM4, NUDT6, SDHC, KRABD2, LGALS8, IL27RA, PLCD4, PRKCSH, BLACAT1, ANKRD13A, PPP1R16B, HP1BP3, CRKL, SPINDOC, GGPS1, TGFBRAP1, DDR1, SET,
ERAP1, PEX16, USPL1, RNF149, AKIP1, NTM, KLHL13, PRKN, TADA1

Decreased expression (103):
- MDGA1 (MAM domain containing glycosylphosphatidylinositol anchor 1)
- SDR42E2 (short chain dehydrogenase/reductase family 42E, member 2)
- IL11 (interleukin 11)
- P2RX1 (purinergic receptor P2X 1)
- PNLDC1 (PARN like ribonuclease domain containing exonuclease 1)
- RBPJL (recombination signal binding protein for immunoglobulin kappa J region like)
- HSF5 (heat shock transcription factor 5)
- NGEF (neuronal guanine nucleotide exchange factor)
- PCDHGA6 (protocadherin gamma subfamily A, 6)
- KHDC3L (KH domain containing 3 like, subcortical maternal complex member)
- ATP1A4 (ATPase Na+/K+ transporting subunit alpha 4)
- LDHC (lactate dehydrogenase C)
- SOX30 (SRY-box transcription factor 30)
- SMYD1 (SET and MYND domain containing 1)
- JAML (junction adhesion molecule like)
- HCRTR2 (hypocretin receptor 2)
- ABCF2 (ATP binding cassette subfamily F member 2)
- TSPAN1 (tetraspanin 1)
- SDR16C5 (short chain dehydrogenase/reductase family 16C member 5)
- ASIC1 (acid sensing ion channel subunit 1)
- PABPC1L2B (poly(A) binding protein cytoplasmic 1 like 2B)
- TLE6 (TLE family member 6, subcortical maternal complex member)
- OVGP1 (oviductal glycoprotein 1)
- SLC6A2 (solute carrier family 6 member 2)
- FOXA2 (forkhead box A2)
- UNC13D (unc-13 homolog D)
- ACBD4 (acyl-CoA binding domain containing 4)
- FRZB (frizzled related protein)
- CD247 (CD247 molecule)
- ARHGAP40 (Rho GTPase activating protein 40)
- CD70 (CD70 molecule)
- KLK15 (kallikrein related peptidase 15)
- ITGA8 (integrin subunit alpha 8)
- ALDH3A1 (aldehyde dehydrogenase 3 family member A1)
- GPRASP2 (G protein-coupled receptor associated sorting protein 2)
- COTL1 (coactosin like F-actin binding protein 1)
- PARS2 (prolyl-tRNA synthetase 2, mitochondrial)
- PTGES3L (prostaglandin E synthase 3 like)
- SNAI1 (snail family transcriptional repressor 1)
- GRHL1 (grainyhead like transcription factor 1)
- ARRDC3 (arrestin domain containing 3)
- ZNF484 (zinc finger protein 484)
- TECTA (tectorin alpha)
- CLDN7 (claudin 7)
- IGSF5 (immunoglobulin superfamily member 5)
- MAP3K9 (mitogen-activated protein kinase kinase kinase 9)
- PI15 (peptidase inhibitor 15)
- ANKMY1 (ankyrin repeat and MYND domain containing 1)
- ABI2 (abl interactor 2)
- PILRB (paired immunoglobin like type 2 receptor beta)
- TRIM52 (tripartite motif containing 52)
- NOS3 (nitric oxide synthase 3)
- VWF (von Willebrand factor)
- CLIC2 (CLIC family member 2)
- ZNF846 (zinc finger protein 846)
- UNG (uracil DNA glycosylase)
- PTPN1 (protein tyrosine phosphatase non-receptor type 1)
- ARL4C (ARF like GTPase 4C)
- FDX2 (ferredoxin 2)
- PRPH2 (peripherin 2)
- ZNF766 (zinc finger protein 766)
- SIAH2 (siah E3 ubiquitin protein ligase 2)
- KLF8 (KLF transcription factor 8)
- ZNF613 (zinc finger protein 613)
- TIGD5 (tigger transposable element derived 5)
- ZNF646 (zinc finger protein 646)
- GNPDA1 (glucosamine-6-phosphate deaminase 1)
- CCNT2 (cyclin T2)
- MSC (musculin)
- MLLT6 (MLLT6, PHD finger containing)
- SCAND3 (SCAN domain containing 3)
- HSBP1 (heat shock factor binding protein 1)
- GPR34 (G protein-coupled receptor 34)
- ARID5B (AT-rich interaction domain 5B)
- JHY (junctional cadherin complex regulator)
- ALPK2 (alpha kinase 2)
- RC3H1 (ring finger and CCCH-type domains 1)
- TXN (thioredoxin)
- TLE5 (TLE family member 5, transcriptional modulator)
- STAM (signal transducing adaptor molecule)
- TSBP1 (testis expressed basic protein 1)
- MAL2 (mal, T cell differentiation protein 2)
- ZNF620 (zinc finger protein 620)
- CACNB3 (calcium voltage-gated channel auxiliary subunit beta 3)
- SCGB3A2 (secretoglobin family 3A member 2)
- CHPF (chondroitin polymerizing factor)
- RPS24 (ribosomal protein S24)
- ZP3 (zona pellucida glycoprotein 3)
- USP39 (ubiquitin specific peptidase 39)
- BOP1 (BOP1 ribosomal biogenesis factor)
- TPP1 (tripeptidyl peptidase 1)
- REEP3 (receptor accessory protein 3)
- RALBP1 (ralA binding protein 1)
- TMED9 (transmembrane p24 trafficking protein 9)
- TRIP4 (thyroid hormone receptor interactor 4)
- MROH1 (maestro heat like repeat family member 1)
- TK2 (thymidine kinase 2)
- MRPS25 (mitochondrial ribosomal protein S25)
- UBE2D3 (ubiquitin conjugating enzyme E2 D3)
- SUGT1 (SGT1 assembly cochaperone of MIS12 kinetochore complex)
- B3GLCT (beta 3-glucosyltransferase)
- NUDT8 (nudix hydrolase 8)
- SLC1A2 (solute carrier family 1 member 2)

Gene list: EOMES
eomesodermin. This gene belongs to the TBR1 (T-box brain protein 1) sub-family of T-box genes that share the common DNA-binding T-box domain. The encoded protein is a transcription factor which is crucial for embryonic development of mesoderm and the central nervous system in vertebrates. The protein may also be necessary for the differentiation of effector CD8+ T cells which are involved in defense against viral infections. A similar gene disrupted in mice is shown to be essential during trophoblast development and gastrulation. Alternative splicing results in multiple transcript variants. [provided by RefSeq, May 2013] (NCBI Entrez Gene Database, 8320)
